Organism: Homo sapiens
Source: Harmonizome dataset Carcinogenome Chemical Perturbation Carcinogenicity Signatures
Set type: small molecule perturbation
Association: gene-small molecule perturbation associations by differential expression of gene following small molecule perturbation
Measurement: gene expression by L1000 assay

Increased expression (32):
AGL, CNRIP1, STK10, ABCC5, ABHD4, PPP1R13B, FZD7, NNT, RPP38, ACAA1, SLC35A3, METRN, SGCB, IGHMBP2, MCCC1, SATB1, PTK7, KCNF1, GSDMD, CLIC3, FIP1L1, HBA1, PRR15L, MATN4, CCNA1,
EVL, MMP15, HBB, CYP46A1, DHRS2, ZNF84, PGCKA1

Decreased expression (31):
RPIA, GDF15, BAG3, COG2, GLRX, S100A8, UFM1, VAT1, UBE3C, HACD3, HMG20B, SNX7, SLC7A5, DNAJA3, LSM5, HSPA1A, NR2F6, RAD51C, ATF6, DCLK1, RHOBTB1, PROSER1, PLA1A, MRPS31, QPCT,
GSTT1, GALNT6, DUSP4, ALX1, KRT1, ASB9

Gene set: CRCGN017_MCF10A.WT.HP_24H:M15
2-amino-5-(5-nitro-2-furyl)-1,3,4-oxadiazole 11.11 um perturbation at 24 h in MCF10A.WT.HP (Carcinogenome)
